Gene list: ADAR Fetal liver Knockout GSE71042
Species: Mus musculus
Database: Enrichr library RNA-Seq Disease Gene and Drug Signatures from GEO
Study: GSE71042
Set type: genes differentially expressed between conditions of a GEO RNA-seq study
Resource: http://www.ncbi.nlm.nih.gov/geo/

Up-regulated or higher (497):
Rps14 Cdkn1b Sec62 Rps12-ps3 Parp9 Ulk1 Abca7 Ampd2 mt-Atp6 Vps13c Slc43a3 Rpl15 Eno1 Rpsa Sod1 Ube2h Ucp2 Rsrp1 Tpi1 Ldha Ero1a Podxl Ssh1 Gclc Adipor1
Abtb1 Esd Rps7 Smarce1 Rps24 Asns Gpx1 Cirsr Mns1 Atf5 Usp4 Nop53 Rmnd5a Mxd1 Copz1 Arhgap23 Pnp Vopp1 Cnppd1 Tcp11l2 Gng5 Gm7536 Uba7 Noct Ube2o
Ctdsp2 Leng8 Rps28 Arid4b Serinc1 Phf10 Ik Ccdc88c Zfp207 Ppp1r15a Prdx6 Trak2 Pabpc4 Jund Paics Gapdh Eef1a1 Cdr2 Eif2ak1 Kdm5c Klhl12 Vcpip1 Gvin1 Bcl2l1 Cdk12
Rps9 Hipk1 Rps13 Rps29 Narf Hsp90ab1 Usp33 Tmem131l Kdm4a Tent5c Psme4 Slc25a51 Wipi2 Bnip3l Aup1 Hspa5 Amfr Cmas Rpl34 Rbm3 Npm1 Abcb4 Ranbp10 Igtp P4ha1
Fbxo7 Rps16 Hba-a2 Ccnl2 Rps15a Nucb1 Rps3a3 Dusp8 Helz2 Grina Rps27a Tcea1 Ctsd Rps5 Irf9 Fcho2 Gtpbp2 Gapvd1 Brd8 Mpp1 Rpl35a Kif11 Abcc5 Ldb1 Rlf
Arl4a Rnf19a Rbm39 Usp32 Cd47 Heca Gadd45a Sptb Pnisr Rpl32 Hspa1a Rpl27a Atxn2l Ip6k1 Nipbl Ern1 Rpl11 Sord Cyb5r1 Rps19 Rictor Arel1 Nt5c3 Dstn Chd2
Serinc5 Mkrn1 Mt1 Ddit3 Smc3 Pkm Tmem59 Ncapd3 Syf2 Pabpc1 Rpl14 Slc30a9 Kdm7a mt-Co1 Rhag Map1lc3b Mfsd2b Tut7 Isg15 Rpl3 Klhl24 Mtmr3 Rpl7 Zfand5 Sf3b1
Uba52rt Gclm Jak1 Retreg2 Bcl2l13 Tmod1 Dcaf6 Hba-x Tbcel Reep6 Ubb Oaz1 Tax1bp1 Creg1 Clk4 Mier1 Clcn2 Fth1 Rbm5 Srrm1 Tab3 Bsdc1 Tspo2 Kmt2e Adrb2
Paip2 Cmtr1 Ube2l6 Rbm33 Rps3 Cdc25b Sdcbp Rpl23 Pdk1 Ypel3 Rps3a2 Scaf11 Atp8a1 Rpl9 Rplp0 Cebpg Tor1aip2 Lars2 Ubr4 Riok3 Atp5if1 Gpcpd1 Ifnar2 Hba-a1 Agrn
Gdi1 Eif3h Rpl30 Hbq1b Srsf11 Ppox Rpl27-ps3 Pgk1 Rpl31 Tfrc Kdm6a Atg9a Hycc1 Abcb10 Rnf213 Bcas2 Uba1 Rpl18 Mthfd2 Gars1 Lims1 Ccng2 Ubr2 Eif3c Eef2
Aldoa Dennd4a Ddb1 Dcaf8 Ankfy1 Sqstm1 Sesn2 Serinc3 Fbxo30 Rad23a Rps2 Ugcg Slc7a5 Ints6l Rnf10 Nars1 Stom H3f3b Ezh1 Safb2 Eif1 Sars1 Rhoa Ftl1 Stat1
Nadk2 Wapl Adgrg1 Fam220a Pnrc1 Rpl21 Phf3 Rpl29 Oasl2 Rpl13a Abcg2 Rpl19 Rpl6 Rpl37a Kctd20 Picalm Ptpa Fbxl3 Slc25a37 Rsad2 Tspan33 Mbnl1 Smox Pum1 Oas3
Gm10275 Crebrf Rpl17 Clk3 Acin1 Rpl22l1 Cyb5a Srrm2 Rps25 Map3k1 Rabgap1l Arhgdib Mff Fhdc1 Clcn3 Oga Gm15500 Rpl8 Mxi1 Taldo1 Gnas Rpl37 Ogt Sidt2 Aars1
Rps20 Rps23 H2-D1 Eef1b2 Rps12 Ythdc1 Pkhd1l1 Eif2s2 Foxo3 Otub2 Rps21 Cat Rpl23a Chp1 Tra2a Pim1 Jmjd1c Trim12c Rpl10a Rpl10a-ps1 Rplp2 Shmt2 Vmp1 Irgm1 Btf3 Bnip3
Ifi27 Tmcc2 Pfkp Pck2 Irf7 Hspa9 Eif3f Ghitm Clk1 Hectd1 Specc1 Fam117a Rpl39 Pgam1 Ep400 Paxbp1 Atp6v0b Bmp2k Rps16-ps2 Taf15 Ppp1cb Mki67 B2m Rps11 Rplp1
Rpl28 Supt4a Nbr1 Yipf4 Cd24a Plaat3 Rpl35 Gm15772 Trib3 Ccnl1 Gcnt1 Rpl13 Frs2 Numa1 Slc16a3 Khnyn Csnk1a1 Atf4 Zc3hav1 Metap2 Cpox Rsrc2 Cox7a2l Slc20a1 Anp32b
Hbp1 Mt2 St3gal2 Rpl7a Ggnbp2 Zfand6 Tlk2 Abhd4 Hbb-y Nusap1 Mllt3 Itm2b Dnajb6 Lpin2 Tpt1 Blvrb Prpf4b Rps8 Ubc Rps27 Rps23-ps1 Stk17b Nsmaf Rps26 Rpl4
Glul Srp72 Prxl2a Gm9843 Mau2 Rpl22 Gabarap Rpl26 Esco2 Alas2 Sox6 Tpm1 Eprs1 Eif4ebp1 Baz2b Gm29216 Hspa1b Mpst Hjurp Rps6 Gypa Slc2a1 Rack1 Slc38a6 Ypel5
Ccdc92b Ube2b Ranbp2 Gm10177 Ptbp3 Rb1 Rps15 Rpl18a Rpl24 Rnf114 Rbm38 Derl1 Ewsr1 Gpi1 Luc7l2 Gnai3 Rps17 Rhbdd1 Lonp1 Htatip2 Kdm3a Pkn2 Tpt1-ps3 Rps4x Kif2a
Rpl38 Ncapd2 Rps18 Rpl10-ps3 Hectd4 Rps10 Slc3a2 Rpl36a Trim25 Slc25a39 Vegfa St3gal5 Ccndbp1 Rpl31-ps8 Ubald2 Itgb1 Tapt1 Cpeb4 Nsd3 Kdm3b Rpl36

Down-regulated or lower (497):
Cct2, Ddi2, Gm10288, Ago2, Lrrc59, Sf3a1, Azin1, Abcf2, Srm, Noc2l, Srsf2, Acot11, Mcm2, Ppid, Usp7, Asb1, Eif1ax, Ermap, Josd2, H1f2, Lmna, Ttll12, Polr2a, Eif3l, Cluh,
Slbp, mt-Atp8, Fam78a, Ddx3y, mt-Cytb, Timm23, Rrm1, Mcm6, Birc5, Hipk2, Tlcd4, Add1, Prpf31, Tuba1c, Fkbp4, Nhp2, Smpd4, Arhgdia, Ddx17, Serbp1, Psmd6, Prpf8, Atp5f1a, Snrpb, Pds5a,
Dpy19l1, Atic, Dnajc11, Tbrg4, Bub3, Eif4a1, Cdc20, Fen1, Ptbp1, Camsap2, Khdrbs1, Tbc1d24, Cdc25a, Sf3b3, mt-Nd4l, Capn1, Psma1, Xpo7, Hbb-bt, Eif4g2, mt-Nd6, Rpl7l1, Mybl2, Celf1, mt-Nd2,
Tnfrsf14, Lbr, Top2a, Hnrnpu, Rab3il1, Pcbp1, Kmt5a, Mdh2, Nup85, Ccne1, Stard7, Cldn13, Ubtf, Trp53bp1, Mapk14, Pprc1, Ppp2r1b, Pfn1, Hbb-bs, Trim56, Pdcd11, Rnps1, Polr2b, Rps3a1, Cdk2ap1,
Snu13, Fignl1, Dhcr24, Txn2, Gm5641, mt-Nd4, Cyb5r3, Abce1, Smg5, Pbrm1, Ifrd2, Alad, Ipo7, Chd4, Ubap2, Tlk1, Pif1, Phb2, Ahcy, Smim1, Tuba1b, Atosb, Eef2k, Eif3a, Ube2c,
Supt16, Plin2, Sfxn1, Trim59, Nucleolin, Cdk1, Vrk2, Mark3, Tomm40, Dna2, Net1, Tnrc6b, Ddx21, Ywhag, Txnrd1, Srsf10, Grk6, Cct8, Cenpb, Klf1, Eif4a-ps4, Piezo1, Kpnb1, Psmd7, Ccnd3,
Psmd2, Lig1, mt-Nd5, Brpf3, Nolc1, Mthfd1, Ssrp1, Cdca8, Hnrnph1, Gart, Cnot6, Rgcc, Prc1, Eif4g1, Hemgn, Atp2a2, Huwe1, Tpx2, Slc30a10, Pa2g4, Ddx1, Smarcc1, Ipo5, Etf1, Cfl1,
Hnrnpm, Cacybp, Urod, Tra2b, Nop56, Bop1, Psmd3, Amot, Myh10, Hnrnpa3, Tmc6, Ppia, Akt1, Fubp1, Hcfc1, Slc4a1, Ftsj3, Rangap1, Cbx5, Atp5mc1, Gm9531, Ptma, Cad, Ran, Ppp1cc,
Mrpl12, Rab5c, Mapre1, mt-Nd1, Ckap5, Arl6ip1, Ect2, Psmb4, Ywhab, Eif3b, Baz2a, Cse1l, Mrpl18, Lmnb1, Tcf3, Tnpo3, Racgap1, Atp5pb, Srrt, Cip2a, Arrb1, Clta, Rad21, Ppm1g, Ebna1bp2,
Uqcr11, Ca2, Gm28438, Tcp1, Mcm7, Kif14, Arhgap21, Pom121, Slc25a3, Fech, H2bc4, Hnrnpa2b1, Glo1, Tmpo, Epb42, Hspa8, Apol8, Rbbp4, Steap3, Trim10, Spta1, Tardbp, Atp5mf, Usp10, Acp1,
Slc1a5, Lgals1, Lyl1, Eftud2, Nsd2, Ell2, Ikzf1, Erh, Usp14, Ddx39a, G3bp2, Mims2, Dek, Srsf3, Tuba4a, Actb, Prdx2, Unkl, H2ac25, Sumo2, Pklr, Nxpe2, Hmgb3, Knl1, Alyref,
Hk1, Kars1, Ssr1, Calm3, Actr1a, Ddx3x, Purb, Uhrf1, Arhgef12, Uqcrc1, Nme1, Ankrd52, Snrnp200, Cct3, Fasn, Cdca3, Cep250, Stmn1, Pheta2, Ankrd13a, Syncrip, Dhx9, Gm10123, Cd82, Bub1b,
Eif5a, Gmpr, Set, H2ax, Gnl3, Glrx5, Cenpf, Sfpq, Amd1, Zfpm1, Ahctf1, Anapc5, Rsl1d1, Ywhaq, Prkar2b, Tomm70a, mt-Co2, Pcyt1a, Slc66a2, Snrpd3, Ppat, Gspt1, Kif20a, Mcm3, Ctcf,
Psmb7, Cdk4, Rnf123, Slc35a4, Hsp90aa1, Gm10053, Tgm2, Naa50, Nop58, Slc25a5, Ackr1, Acp5, Nubp2, Eef1d, Nt5dc2, Eif2s3y, Mknk2, Ranbp1, Atg4d, Hspd1, Add2, Nfya, Prrc2a, Tln1, Calm1,
Rbbp7, Atp5f1b, Rbmxl1, Mybbp1a, Med14, Zbtb7a, Rnf11, Pnpo, Hebp1, Prpf19, Psmc3, Cyc1, U2af2, Chchd2, Nsun2, Ache, Zfp91, Espl1, Aurkb, Nedd4, Hmgb1, Odc1, Atp5mc3, Actl6a, Dhx15,
Ccnf, Knstrn, Ywhae, Slc43a1, Stip1, Pycr2, Adcy6, Vcp, Ddx5, Hprt1, Tubb5, Hif3a, Rnf187, Paxip1, Hnrnpk, Trim28, Psmc1, Ctbp1, G3bp1, Dync1h1, Pcna, Anp32e, Kcnn4, Mcl1, Rps6-ps4,
Ccna2, Txn1, Parp1, Hras, Dnmt1, Limd1, Scd2, Map2k3, Macf1, Psmd12, Srsf7, Adra2b, Srcap, Maz, Strap, 6030468B19Rik, Cdc34, Gpsm2, Actn4, Tal1, Jpt1, Rcc1, E2f4, Abcf1, Aurka,
Fbxo9, Rrm2, Tubb4b, Hdgf, Tpm3, Psmc4, Hnrnpa1, Ubxn2b, Eif4e, Kpna2, Snca, Kpna3, Ybx1, Snx22, Atp1a1, Bzw1, Pigq, Hmga1, Cct7, Tfdp1, Atp2b4, Plagl2, Tsr1, Nudc, Cct5,
Pmpca, Ift140, Hnrnpab, H2az1, Tnpo2, Nopchap1, Apeh, Nop2, Slc11a2, Dmtn, Ssx2ip, Mat2a, Icam4, Nasp, Psmd1, Nap1l1, Cltc, Dynll1, Ppp1r9b, H3f3a, Asf1b, Umps, Psmc5, Gps1, Vamp8,
Ankle1, Endod1, Rpl41, Ccnb1, Arhgap19, Papola, Ca1, Tspan32, Ston2, Plk1, Hnrnpf, Tmem14c, Mgll, Cdkn2d, Ctsb, Gm12918, Cdc37, Ptp4a3, Eif4a2, Ehbp1l1, Kel, Fam120a
